# Quinestrol_NCI-H1792

Organism: Homo sapiens
Source: Harmonizome dataset Tahoe Therapeutics Tahoe 100M Perturbation Atlas
Set type: drug perturbation
Association: gene-drug perturbation associations by differential expression of gene following drug perturbation
Measurement: gene expression by RNA-seq

Quinestrol perturbation in NCI-H1792 cell line (Tahoe Therapeutics)

Increased expression (100):
SIPA1L1, NTN4, HSPA5, HSP90B1, ANKRD28, GLCCI1, FNDC3B, DSCAM, TRIO, RAB1A, HMGA2, ARIH1, LHFPL2, KDM3A, TPT1, ZSWIM6, WAC, PARD3, EXT1, GFPT1, ERO1A, ABL2, ITGA2, RBM39, PITPNC1,
ABTB2, SMAD3, INTS6, CANX, MYC, CD44, STC1, CYP1B1, DCBLD2, BACE2, WLS, KYNU, TBC1D8, RAI14, EPS8, UBE2H, ADD3, SIK3, MBNL1, NFAT5, GOLGA4, ATP2B1, GAREM1, GFPT2, GBE1,
OGA, NR3C1, MAGI2, USP3, SLC4A7, HIVEP2, PDLIM5, TFPI2, VRK2, TFPI, HIPK2, RPLP0, ANKRD17, ERBIN, PTPRB, RICTOR, SPAG9, TRA2A, TGFB1, USP15, AOPEP, RABGEF1, RUNX2, ARHGAP5, CD55,
STAT3, MINDY2, RFFL, AVIL, PAPOLA, ITCH, STK38L, MED13, SMURF2, LOC102724023, KLF5, NAP1L1, MARCHF6, FNIP2, FHIT, MMAB, CDC73, ASCC3, ATP1B1, HIVEP3, MEF2A, PRELID2, WWTR1, YME1L1, DUSP16

Decreased expression (100):
PDE4D, SDK1, GAPDH, MT2A, TMSB10, PCBP2, FN1, GPRC5A, MTSS1, SERPINE1, VIM, NAMPT, AGAP1, ITPR1, CXCL8, TIMP1, RBMS3, POTEF, DPYD, NDRG1, USP34, RAB27B, CDH13, EGFR, EGR1,
UBC, CDCP1, PKM, TMEM165, ZMYND8, HMGA1, HIF1A, NPC1, IGFBP3, RPS19, ETV6, NAV3, SRRM2, ABCA1, LRRFIP1, SERPINE2, DTNA, VEGFA, ADAMTS6, RPL23, SH3RF3, SGIP1, CDK6, ITGB3, SS18,
CHD9, EFCAB13, P4HB, PTEN, FTL, HSP90AB1, PDIA3, ANGPTL4, PRRC2C, APBB2, EEF2, SOS2, PHLDA1, ZNF292, ANK3, LRRC8C, SLC41A2, MCL1, SCD, PTPN12, PARP8, DNER, TNFAIP8, TNS3, ANTXR2,
SLCO4A1, MYH9, CHD1L, HSP90AA1, DDX60L, DIAPH2, GPAT3, TRIM25, PRRX1, RPL28, CREB5, TXNRD1, MARCKS, FRMD4A, RPL3, MAML3, SLFN5, CDK19, RNF149, SMARCC1, PTK2, KLF6, KLF7, FAM120A, MECOM
